Gene set: PLAUR
Species: Homo sapiens
Database: Harmonizome dataset LINCS L1000 CMAP CRISPR Knockout Consensus Signatures
Description: plasminogen activator, urokinase receptor. This gene encodes the receptor for urokinase plasminogen activator and, given its role in localizing and promoting plasmin formation, likely influences many normal and pathological processes related to cell-surface plasminogen activation and localized degradation of the extracellular matrix. It binds both the proprotein and mature forms of urokinase plasminogen activator and permits the activation of the receptor-bound pro-enzyme by plasmin. The protein lacks transmembrane or cytoplasmic domains and may be anchored to the plasma membrane by a glycosyl-phosphatidylinositol (GPI) moiety following cleavage of the nascent polypeptide near its carboxy-terminus. However, a soluble protein is also produced in some cell types. Alternative splicing results in multiple transcript variants encoding different isoforms. The proprotein experiences several post-translational cleavage reactions that have not yet been fully defined. [provided by RefSeq, Jul 2008] (NCBI Entrez Gene Database, 5329)
Link: https://ncbi.nlm.nih.gov/gene/5329
Set type: gene perturbation
Association: gene-gene associations by differential expression of gene A following perturbation of gene B
Measurement: gene expression by L1000 assay

Increased expression (249):
AQP3, RPS4Y1, S100A7, TKTL1, S100A8, DERA, PDGFRA, IGFBP1, DHCR24, FCGBP, KRT15, PLAT, HNMT, MAL, HPCAL1, DCXR, PI3, SELENBP1, DLK1, SMCO4, ASCL1, BPHL, RARRES1, ALOX5, CD1E,
MARCKSL1, MMP12, STC1, EPHB2, RAB25, S100A9, SUPT3H, HS2ST1, GUCY2C, HLTF, GATA6, PDZRN3, EDEM1, KDM5D, SUMO3, SPC25, ACP3, OXA1L, DIO1, TBL1XR1, EIF1AY, SLC27A3, HOMER2, MAGEA3, EXOC5,
TBX3, ADA, RNASE6, TAF9B, DENND1B, RFNG, AGTR1, PRKD1, BCHE, SLC5A6, KYNU, YWHAZ, CNPY3, CLEC5A, OLFM4, SCNN1A, CHST15, MDK, TMEM158, ENO2, PPT1, SMYD2, CD302, FDX1, EML4,
THAP11, LCN2, RNASET2, ACTG2, RCAN1, APOBEC3B, LGR5, DENND2D, ARHGEF40, TM4SF1, CHN2, PRR7, ANKS1B, SCGB2A1, CHEK1, ARHGDIB, EFEMP1, CRABP1, ADRA2A, CSGALNACT1, IL10RB, SLC25A13, TLR4, CGRRF1, DPYD,
RIMS3, SMU1, PRIM2, PLK1, CD1A, APOBEC3G, RWDD3, LRRC17, CAST, XPO7, ACAT1, CEP57, SDC1, NPM3, LIMCH1, AZIN1, PARP8, MAP2K6, HGF, SYNJ2BP, SPTSSA, PRKCQ, SDC2, NMU, TDP1,
HLA-DQA1, BCAT1, SENP7, KLHL7, C11orf71, VEGFA, WNT5A, PSMD10, GLIPR1, CTSH, HSD17B6, SLC1A1, SLC18A1, CTPS2, TMEM45A, PFN2, CD1B, ALOX5AP, RCBTB2, ATRAID, GPD1L, TOX, CALR, HAUS4, HAT1,
AHSG, OLR1, ANTXR1, PRKCA, EVI2A, VTCN1, NARS2, SIRT5, MOCOS, APOA2, CD96, SDHD, PSME1, SSBP3, LRP4, KCTD3, DNAAF2, CPQ, DIAPH2, SCPEP1, SERPINI1, THAP12, CLNS1A, SERPINA1, SORL1,
CXCL1, SGPP1, PCYOX1, ECI2, ELOVL6, DZIP1, SLC47A1, F12, PCCA, GALC, RWDD2B, AMIGO2, PKIG, ETV1, P4HA1, SORBS2, CFI, DMAC2L, AK2, GCA, PHYH, P2RX4, RXYLT1, GSTM3, VCAN,
COL1A2, DEFA5, NRIP3, PTGER2, DNTT, SLC39A9, MGAT4A, SOX13, P2RX5, LEF1, MRPL33, TMEM176B, IARS2, LACTB2, CST6, CFD, B4GALT6, SCN3A, TADA2A, PSPH, SIGIRR, RUVBL1, IL7, POU4F1, OTULINL,
H1-10, ZNF395, GCFC2, KCNS3, NUDT21, MAPK9, CX3CR1, RNF144A, MAB21L2, DIRAS3, GOLT1B, PHLDA1, CXCL6, MANEA, IKBKE, LMAN1, NEK2, CLDN8, PABPC4, MNS1, USP9Y, FLT3LG, SLC2A4RG, LPAR6

Decreased expression (249):
CA2 XIC IRS2 DNAJA3 GAPDH AKAP12 CXCR4 HSPA1A CCL19 TUBB6 STK10 CLU TSPAN13 FHL1 FABP4 HPGD PDZD2 CAV1 DUSP5 TIMP1 GPX3 EFNB2 MFAP5 CA12 FAM30A
RPS27L AQP1 SPINK2 AGR2 CCN2 DEPP1 GOLM1 THBS4 BRD4 ADGRG2 CCND2 VWF EDN1 SPEN KLF6 MEOX2 ITGB4 ARHGEF3 IFI27 FIS1 TCF4 AKR1C2 CRYAB CD52 ATF3
CXCL2 MMP9 NFAT5 CDH5 DSE CYP1B1 SOD2 NFATC3 BSG LCP1 RFTN1 AKR1C1 DSP FABP5 PCLAF PHACTR2 PMM2 AKR1C3 MFAP3L ACKR1 NR2F2 TGFB1 IFI44L AZGP1 CELF2
MEST OXTR DNAJB6 DYNLL1 PCDH9 PLIN1 ABCC1 MET VPS37B CXCL10 HOPX GNAS TXNDC9 CCN3 GARS1 ANXA1 SV2B PIK3R1 COL4A2 DST NR3C1 GSTP1 ABHD2 DDX42 BASP1
CUX1 TRIP6 ZBTB38 RHOB LTF TSPAN5 BAG3 PCK1 ADIPOQ GCNT3 EMCN ADGRF5 USP7 STXBP2 PLD3 PRKAR2B HOXB2 PLA2G2A PDPK1 CDKN1A PTGER3 MGLL CYBA MAN2A1 LGALS1
WASL SORBS1 TSPYL5 MRPS12 CAV2 MAPK6 KLF9 ABHD6 UCHL1 ABLIM1 ELOB JUNB KDR CKS2 ALDH1A1 RAPGEF2 F5 ZNF91 PRDX1 SIRPA NOTCH2NLA CDO1 ADIRF EGR2 FRYL
FADS3 ISG15 SLC38A1 KDELR1 ZNF160 IQGAP2 PRRC1 PCDH17 ELP1 DAPK1 LSM7 DNM1L PTGS2 PGRMC2 PLXNC1 PSMD8 TMSB15A ARMCX1 MARCHF3 SEPHS2 SEC24A GADD45A HECA CIDEC ARPP19
MUC1 SOX4 MPHOSPH8 MGRN1 NUSAP1 BTBD3 EPB41L3 TFPI2 PDE4DIP SERPING1 SIKE1 NXN TJP2 PMAIP1 SGK1 HOXB6 DNAJC2 TNC RGL1 CRK ZNF721 THOC2 SCAND1 IL1RN SULT1C2
PEG10 RABGAP1L RELB CHI3L1 ITGA7 TPSAB1 RCAN2 MEF2C HMOX1 RREB1 EMX2 TIE1 MN1 UQCR11 HSPG2 FBXW12 SERPINE2 NFE2L1 HEATR1 ANXA4 CSF2RB EGR1 TNFAIP3 AKAP8 ITGA6
MT3 CCL20 BTG2 ARMCX3 SMURF1 IL1B HAUS2 SLC1A3 REC8 MVP DHDDS EIF3K MEOX1 TENT5A POP7 IL13RA2 SERF2 REEP1 SEC14L1 UGCG FBXW7 G0S2 MFNG RABAC1
